Gene list: Dmd Deficiency mouse GSE1026 sample 926
Species: Mus musculus
Database: Enrichr library Gene Perturbations from GEO
Study: GSE1026
Set type: genes differentially expressed after knockdown, knockout, mutation or overexpression of the named gene
Resource: http://www.ncbi.nlm.nih.gov/geo/

Up-regulated or higher (205):
Slc25a4, Atp2a2, Pkm, Dlk1, Wdr1, Tpt1, Sprr2j-ps, Gm9292, Rpl10, Acot13, Eef1a1, Myl12a, Eid1, Emp1, Lamp1, Rpl19, Tnnc2, Ndufa9, Crat, Dcn, Ptms, Rae1, Fabp3, Rsph3b, Rplp0,
Ndufs3, Myl1, Myh7, Cyc1, Cox17, Rpl41, Paip2, Cox7a2, Oaz1-ps, Fth1, Plk3, Fhl1, Atp5f1a, Tnni1, Lpl, Thrsp, Arhgdia, Hba-a2, Rps28, Ubb, Rangrf, Ptma, Col5a2, Mpc2, C1qtnf3,
Actb, Atp5mk, Uqcr10, Arpc4, Ssbp2, Pptc7, Cdkn1c, Pnpla2, Rasip1, Chchd3, Gltp, Ndufv1, Decr1, Sdhd, Eln, Uqcrh, Ndufs2, Upk3b, Dld, Itm2a, Phyh, Anxa5, Ndufa7, Cox6a2, Etfa,
Myl2, Mtpn, Uqcrq, Epn1, Arl6ip5, Rps23, Uqcr11, Tuba1b, Comt, Gm10221, Nnt, Col1a1, Hadh, Rpl37a, Pabpc4, Dmpk, Cox7b, Chchd10, Gapdh, Idh2, Acadl, Alas2, Immt, Tpm3, Ly6c1,
Sprr1b, Hsp90ab1, Nfe2l1, Hk2, Ech1, Rpl23a, Rps18-ps6, Dusp1, Adam5, Dlst, Mir686, Pdia3, Med27, Casq1, Nutf2, Gys1, Ckmt2, C3, Srp9, Atp5po, Ubc, Ndufs5, Clic4, Aifm1, Inpp5a,
H19, Uqcrc2, Eno3, Ndufa5, Rpl13, Oxct1, Cycs, Gm9222, Laptm4a, Acss1, Ybx1, Vegfb, Etfdh, Eef1a2, Ccl21a, Myh1, Ndufb7, Inppl1, Col4a1, Mrpl30, Ndufb5, Tnnt3, Rps6, Tuba1c, Acta1,
Rps24, Rpl8, Actg2, Rpl5, Rps2, Sprr2i, Cox7c, Ybx3, Aco2, Dnaaf10, Hba-a1, Med22, Fscn1, Gpi1, Sprr2e, Cox7a1, Pfkm, Rps26, Coq10a, Gm10154, Gpr50, Rpl28, Hbb-b1, Ndufb9, Tnnt1,
Pygm, Hadhb, Ldha, Fmc1, Myadm, Rplp1, Col15a1, B2m, Acaa2, Eng, Rsph1, Atp5pf, Ifitm3, Tpi1, Eif4a2, Ldhb, Meg3, Mdh2, Ndufs6, Gnas, Ogdh, Gng5, Egln1, Hoxa5, Snrpb,
Atp2a1, Retreg1, 2310061I04Rik, Ywhag, Cryl1

Down-regulated or lower (395):
Aamdc, Aamp, Ache, Acp5, Acta2, Actc1, Actn3, Acyp2, Adipoq, Adsl, Adss1, Ago2, Ahcyl1, Ahnak, Ahsg, Aimp1, Aimp2, Ak1, Akirin2, Akr1a1, Alb, Aldoa, Amot, Anapc5, Angptl2,
Ank, Ank1, Anp32b, Anxa2, Ap4s1, Apoa1, Apoe, App, Aqp4, Arf1, Arhgdib, Arl1, Art1, Art3, Atf4, Atl2, Atox1, Atp1b3, Atp5f1c, Atp5f1e, Atp5if1, Atp6v0c, Atp6v0e2, Atp6v1g1, Aurkaip1,
Banf1, BC004004, Bglap2, Bin1, Bloc1s1, Brk1, Btf3, Bud31, Bzw2, Ca3, Cacna1s, Cacng1, Calu, Camk2b, Camp, Capns1, Capza2, Cav3, Cavin1, Cct5, Cct7, Cd164, Cd24a, Cd59a, Cd81,
Cd9, Cd99, Cdc42, Cebpb, Cfd, Cfl1, Cfl2, Chrac1, Chrnb1, Cirbp, Ckm, Clk1, Cltc, Cnbp, Cnih1, Cog6, Col5a1, Col6a1, Col6a3, Cops6, Cox6a1, Crip1, Csrp3, Ctdsp2, Ctsk,
Ctsl, Cystm1, Dag1, Ddah2, Ddc, Ddx17, Ddx39b, Dpm3, Drap1, Dstn, Dynll1, Eef2, Efna3, Eif1, Eif2s3x, Eif3c, Eif3g, Eif3j1, Eif3k, Elob, Eno1b, Erdr1x, Erh, Fbn1, Fbp2,
Fem1a, Fkbp8, Fnta, Fstl1, Fto, Fxyd1, Gabarap, Gadd45a, Gamt, Gatm, Gja1, Glrx3, Gm11847, Gm15772, Gm6570, Gnb2, Gorasp2, Gpc1, Gpd1, Gps1, Grcc10, Grem2, Grk6, Gsn, Gstp1,
H1f2, H2-D1, H2-Q7, H2ac6, H2bc4, H3f3a, H3f3b, Hcfc1r1, Hint1, Hmgn1, Hnrnpm, Hspb2, Hypk, Dap, Igfbp6, Isca2, Islr, Itm2b, Itm2c, Jak1, Jtb, Jund, Kansl2, Kcne5, Lgals1,
Lgmn, Lmo7, Lrp1, Lsm4, Lsm7, Ltbp4, Ly6a, Maf1, Maged2, Map1lc3b, MARC2, Marcks, Mbd3, Mcrip1, Mef2d, Mlf2, Mmp13, Mmp14, Morf4l2, Mprip, Mrfap1, Mrpl23, Mrps21, Mrps24, Mrps34,
Mrps28, Mstn, Mt2, Mxd4, Mybph, Myf6, Myh4, Myh8, Myl3, Napa, Ndfip1, Ndn, Ndufa13, Ndufb3, Ndufv3, Nfix, Nipsnap2, Nop10, Npm1, Nrep, Nucleolin, Nudt3, Nudt4, Oaz2, Padi2,
Park7, Pcbp1, Pcolce, Pdcd5, Pdlim3, Pdlim7, Pgam2, Pgk1, Pgm2, Phkg1, Phpt1, Pja1, Pkia, Plac9, Pnrc2, Pomp, Ppib, Ppic, Ppp1r14b, Ppp2r1a, Ppp3ca, Ppp3r1, Prdx1, Mbp, Prkaca,
Prkar1a, Prmt1, Prnp, Prpf19, Psma2, Psma3, Psma4, Psma6, Psma7, Psmb3, Psmb4, Psmb6, Psmb7, Psmc2, Psmc6, Psmd4, Psmd6, Psmd7, Ptp4a2, Ptp4a3, Pttg1ip, Pus1, Pvalb, Pxmp2, Pmp22, Qdpr,
Rab18, Rabac1, Rac1, Rack1, Ramp1, Ran, Rars1, Rbm3, Rbx1, Reep1, Rnf10, Rnf167, Romo1, Rpl10a, Rpl18, Rpl27a-ps4, Rpl3, Rpl36, Rpl7, Rps10, Rps11, Rps15a, Rps27a, Rps27rt, Rps5,
Rsrp1, Rtn2, Rtn4, Ryr1, S100a6, S100a8, S100a9, Sar1a, Sar1b, Scarb1, Scd2, Scn1b, Sdhb, Sec11a, Sec13, Sec61g, Selenof, Sem1, Septin11, Serpina1a, Serpina1b, Serpina1c, Serpina1e, Serpinb6a, Serpinh1,
Sesn1, Sf3b6, Sfrp4, Sgca, Sgcg, Spp1, Sh3bgr, Slc25a11, Slc35b1, Slc37a4, Slc38a4, Slc48a1, Smdt1, Smim20, Snrpd2, Sod1, Sptssa, Sqstm1, Srpk3, Srpra, Srsf11, Srsf5, Ssr3, Stbd1, Suclg1,
Sugt1, Sumo1, Sumo3, Sun2, Sypl2, Tab2, Taf9-ps, Tef, Tff1, Timp3, Tmed7, Tmem119, Tmem234, Tmsb10, Tmsb4x, Tnni2, Tnxb, Tom1, Tradd, Trappc2l, Trim28, Trpc4ap, Tsc22d1, Tspan7, Tspan9,
Tspo, Tubb3, Tubb5, Tubb6, Txn1, Uba2, Ubac1, Ubap2, Ube2v1, Ubl5, Uqcc2, Vamp5, Vapa, Vbp1, Vcl, Wbp1, Wsb1, Ywhaz, Zfand5
